Organism: Homo sapiens
Source: Enrichr library LINCS L1000 Chem Pert
Set type: genes differentially expressed after treatment with a drug or compound
Resource: https://clue.io/

Up-regulated or higher (43):
BASP1, BST2, BTBD3, CAPG, CD48, CDKN1A, CDKN1C, CLU, CPA3, DDX3Y, DKK1, EIF1AY, F3, FGFR2, FOLR1, GCH1, GNAS, GPER1, GPRC5A, GPX3, ID1, ID3, IFI27, IFIT1, ISG15,
ITGA3, KLF4, KRT7, LGALS1, LIMCH1, MALL, MAP1B, MX1, NR3C1, PDXK, PLAC8, RND3, SIK1, SPINT2, TMEM158, TNFSF10, TPM2, TUFT1

Down-regulated or lower (33):
SPP1, IGL, GPNMB, CHIC2, CD74, G0S2, MARCKS, ECM1, TCF4, CEACAM6, IFRD2, KRT14, TF, DIPK1A, LTF, CCL4, PHLDA1, CXCL8, SELENOP, BEX1, SPINK1, NPDC1, SYNJ2, S100A9, CTBP1,
ARMCX3, TRIB2, DPYSL3, COLEC12, XBP1, S100A8, ADD3, LRIG1

Set: LJP008 MCF7 24H-decitabine-10
